Gene set: Nilotinib
Species: Homo sapiens
Database: Enrichr library Proteomics Drug Atlas 2023
Set type: proteins whose abundance changes after treatment with a compound
Resource: https://www.nature.com/articles/s41587-022-01539-0

Up-regulated or higher (148):
TLR3, GSTM5, IFIH1, KLHL22, ANKRD2, MIMS2, SLC35F3, APOE, PARP9, SORL1, CPS1, SON, NGFR, ALDH1A1, MAP1A, ZFHX3, ABHD18, ADD3, CLK4, ABCC2, ABAT, ZKSCAN3, NRBP2, OSBPL2, DBNL,
CYP2U1, RTN1, PSMB10, ALDH1L1, DTX3L, FAR2, DHRS1, OTC, DAP, IFIT3, SARDH, DPY30, TCF7, GSTA1, B2M, GDE1, KITLG, HMCES, TJP3, KHK, REXO1, ASAH1, MUC16, NF1, PAH,
OASL, AKR1C2, ARL4C, PPT1, GALNT12, PTGES, EVA1C, PRSS23, TINAGL1, DAAM1, ANKRD36C, PDCD4, SPIRE2, CRIP1, RASGRP2, PTPRU, METRN, ALDH6A1, UROC1, ABHD11, CLU, ZNF618, PER2, GALNT5, CPN1,
ZNF362, ELF3, TERF2IP, F8A1, MGMT, BBS2, TMEM51, LRRK1, CMPK2, SLC39A11, SELENBP1, BAZ2B, DPYD, TCIRG1, TTPA, IFIT1, ACSM3, ABHD2, DEPTOR, PAQR7, TMOD2, ENPP5, HOXA10, HPD, BBS1,
ALAS1, DHRS13, OSGIN1, CAPN5, DMGDH, ATP9A, DGKD, BDH2, DCUN1D5, SYTL1, ZBTB4, MBP, CNTRL, SULF2, AASS, ASB13, PPL, EXD2, TLL2, MYH3, PLD1, MRC2, VWA5A, DNAAF3, MAP2,
ARG2, CLK1, AHNAK2, CADPS, MLXIPL, ULBP1, ALDH1L2, PHLDA3, LRP11, CCN3, BHMT, LZTS1, ARL6IP5, PLEKHA2, ZNF611, PITX2, PIGX, KLK6, SNCA, NDRG2, EPN3, KANK3, RAP1GAP

Down-regulated or lower (144):
ABTB2, ADAM19, AEN, AMMECR1L, APOB, BCAR3, BTG3, CCDC158, CD63, CDCP1, CPA4, CYP4F11, DES, DMTF1, DNAH2, DUSP4, DUSP5, ECM1, EGR1, EPHA2, ERRFI1, ETV5, F13A1, F2RL1, F3,
FDFT1, FDXACB1, FGA, FGB, FGF19, FGG, FN1, FOSB, FOSL1, FOXO1, FSIP2, FUT1, GAS6, GDF15, GJB3, GJC1, GK5, H3-3A, HAS3, HECW2, HES1, HOXB4, IRAK2, ITPKB, JUNB,
KCNN4, KDM6B, KLF10, KLHL21, KMT2B, KMT5B, LDLR, LRP10, MAFF, MAGEA12, MCL1, MCPH1, MERTK, MFAP3L, MICA, MLPH, MSANTD2, MTSS2, MYH7B, NAA20, NAB2, NALCN, NAV3, NCKAP1L, NECAB3,
NGRN, NRP1, PCYT1B, PHLDA2, PIP, PLAUR, PLEKHH2, PPME1, PPP1R15A, PPP1R15B, PRAF2, PREX1, PRF1, PRRG1, PRX, PYGM, RAB11FIP4, RELL1, RESF1, RGN, RNF111, RUNDC1, RUNX1, S100A14, SATB1,
SEMG1, SERPINE1, SH2B3, SLC12A4, SLC16A7, SLC20A1, SLC38A2, SLC4A7, SPRY4, STARD4, SYTL3, TAB3, TGFB1, TIAM2, TIMM8A, TIMP1, TMEM102, TMEM200A, TMEM39A, TMEM59, TMPPE, TNFRSF6B, TNFSF9, TNS4, TOR4A,
TPM1, TSPAN3, TSPAN5, TTLL4, USPL1, UST, WNT10B, WNT16, WSB1, YRDC, ZBTB7A, ZFP36, ZFP36L1, ZNF14, ZNF184, ZNF544, ZNF628, ZNF697, ZRANB1
